Silenced gene: LMO1
Organism: Homo sapiens
Source: CM4AI KOLF21J CRISPRi Gene Perturbation Atlas, Harmonizome

Up-regulated genes (189):
FKBP1C, SLC17A8, PNMA5, MAMLD1, RAPSN, BTC, CES4A, NOG, PIM1, COX7A2, DCUN1D1, ABCC12, RAB42, A1CF, MUCL1, ADRB3, C22orf42, UNC93A, GFI1B, KCNG2, TECRL, PCDHA8, ORM2, PLVAP, MAP3K14,
EMP1, CYSLTR1, HMX1, IZUMO4, CRYBB3, THTPA, GJA5, SC5D, GRIN3A, PCDHB4, SGPP1, MB, MUC17, RGS11, C19orf33, ABCB11, CCDC177, ACSM4, MAB21L1, RNF113B, TSGA13, TSHZ1, MAN1A1, TXNDC2, SERPINB13,
MC5R, RAX, CSNK1G1, CABP4, ANKRD31, DIRAS3, LPO, CLDN14, CPHXL2, FETUB, MDFIC2, SPACA4, RXRG, KCNV1, SPNS3, TPPP2, TRPM5, DRD2, LIPC, SNX30, PAX4, PNLIPRP1, URAD, HEPN1, CLDN16,
MSX2, MTHFD2L, RBM24, ODF4, MTUS1, TRH, FAIM2, SAMD15, TMEM31, CXorf65, CDK5RAP1, ANKRD55, TTLL10, RTP3, ADRA2A, MYLK, TEX12, ART1, SEMG1, SLC24A5, CERKL, CTAG2, CRX, KRT222, SMYD1,
GHRH, OR5A1, NEUROD4, CEP135, WT1, CACNG3, NR5A1, EBLN1, CCDC87, CAMSAP3, PNMA1, MKRN3, CLRN1, TSPAN1, STMND1, NHERF4, SLC4A1, CROCC2, TCF21, DLX3, PADI1, SPMAP1, TMEM151A, THPO, TMEM63B,
IZUMO1, CORO1B, TAS2R3, C11orf16, RHCG, ACVRL1, CA7, GC, SHISA8, HLF, C2orf78, CYP4A11, PLA2G4E, FAP, AICDA, HAPLN2, LMO1, ZNF703, WNT8B, VSIR, TPSD1, AOPEP, MEPE, CSNK2A2IP, PLCXD3,
LAMP5, IFITM5, KCNJ8, DIO1, OOSP3, BNIP5, SIX2, H3-5, CD6, RNF39, LDHA, DBX2, RNF227, ALG11, S100B, DNASE2B, TUBB8B, NCF1, UCN, LIG4, H1-6, SLC28A2, SSMEM1, ACYP2, KLHDC1,
HDHD2, TOPAZ1, CLRN2, TLR6, CIB3, ADAD2, OLIG1, NPIPB13, SLC35G4, ZNF233, PALS1, HAND2, ARX, CFAP107
